LJP006 MDAMB231 3H-radicicol-10
Homo sapiens, Enrichr library LINCS L1000 Chem Pert

Set type: genes differentially expressed after treatment with a drug or compound
Resource: https://clue.io/

Up-regulated or higher (39):
- AKR1C1 (aldo-keto reductase family 1 member C1)
- AKR1C2 (aldo-keto reductase family 1 member C2)
- AKR1C3 (aldo-keto reductase family 1 member C3)
- ANPEP (alanyl aminopeptidase, membrane)
- ARPP19 (cAMP regulated phosphoprotein 19)
- AUTS2 (activator of transcription and developmental regulator AUTS2)
- BAG3 (BAG cochaperone 3)
- DDIT3 (DNA damage inducible transcript 3)
- DEFB1 (defensin beta 1)
- DNAJB1 (DnaJ heat shock protein family (Hsp40) member B1)
- DNAJB4 (DnaJ heat shock protein family (Hsp40) member B4)
- DNAJB9 (DnaJ heat shock protein family (Hsp40) member B9)
- GPX2 (glutathione peroxidase 2)
- HAPLN1 (hyaluronan and proteoglycan link protein 1)
- HERPUD1 (homocysteine inducible ER protein with ubiquitin like domain 1)
- HLA-DPB1 (major histocompatibility complex, class II, DP beta 1)
- HMOX1 (heme oxygenase 1)
- HSP90B1 (heat shock protein 90 beta family member 1)
- HSPA1A (heat shock protein family A (Hsp70) member 1A)
- HSPA5 (heat shock protein family A (Hsp70) member 5)
- HSPA6 (heat shock protein family A (Hsp70) member 6)
- HSPH1 (heat shock protein family H (Hsp110) member 1)
- KDM5D (lysine demethylase 5D)
- KLHL9 (kelch like family member 9)
- MSLN (mesothelin)
- MTSS1 (MTSS I-BAR domain containing 1)
- MTUS1 (microtubule associated scaffold protein 1)
- NELL2 (neural EGFL like 2)
- PRKCZ (protein kinase C zeta)
- RGS2 (regulator of G protein signaling 2)
- RPL38 (ribosomal protein L38)
- S100P (S100 calcium binding protein P)
- SDF2L1 (stromal cell derived factor 2 like 1)
- SLC7A11 (solute carrier family 7 member 11)
- SLPI (secretory leukocyte peptidase inhibitor)
- STC2 (stanniocalcin 2)
- UGDH (UDP-glucose 6-dehydrogenase)
- VCAM1 (vascular cell adhesion molecule 1)
- XBP1 (X-box binding protein 1)

Down-regulated or lower (46):
- ARL4C (ARF like GTPase 4C)
- ARMCX2 (armadillo repeat containing X-linked 2)
- TPSB2 (tryptase beta 2)
- FABP5 (fatty acid binding protein 5)
- NR2F1 (nuclear receptor subfamily 2 group F member 1)
- TYRP1 (tyrosinase related protein 1)
- SOCS2 (suppressor of cytokine signaling 2)
- PRKD3 (protein kinase D3)
- HOXA5 (homeobox A5)
- SPP1 (secreted phosphoprotein 1)
- TIPARP (TCDD inducible poly(ADP-ribose) polymerase)
- IER3 (immediate early response 3)
- CSRP2 (cysteine and glycine rich protein 2)
- TBX2 (T-box transcription factor 2)
- PEG10 (paternally expressed 10)
- MAGEA3 (MAGE family member A3)
- CEBPA (CCAAT enhancer binding protein alpha)
- NREP (neuronal regeneration related protein)
- TXNIP (thioredoxin interacting protein)
- BCHE (butyrylcholinesterase)
- RHOBTB3 (Rho related BTB domain containing 3)
- WWTR1 (WW domain containing transcription regulator 1)
- ITGA4 (integrin subunit alpha 4)
- SHOX2 (SHOX homeobox 2)
- HES1 (hes family bHLH transcription factor 1)
- DUSP6 (dual specificity phosphatase 6)
- LRRC17 (leucine rich repeat containing 17)
- BUB1B (BUB1 mitotic checkpoint serine/threonine kinase B)
- FABP7 (fatty acid binding protein 7)
- SCGB2A1 (secretoglobin family 2A member 1)
- WLS (Wnt ligand secretion mediator)
- TCF4 (transcription factor 4)
- CD36 (CD36 molecule (CD36 blood group))
- CPA3 (carboxypeptidase A3)
- F3 (coagulation factor III, tissue factor)
- VCAN (versican)
- PLAGL1 (PLAG1 like zinc finger 1)
- AP1S2 (adaptor related protein complex 1 subunit sigma 2)
- CDC20 (cell division cycle 20)
- TPSAB1 (tryptase alpha/beta 1)
- VGLL4 (vestigial like family member 4)
- SGCE (sarcoglycan epsilon)
- CCN1 (cellular communication network factor 1)
- TMSB15A (thymosin beta 15A)
- MOXD1 (monooxygenase DBH like 1)
- GREM1 (gremlin 1, DAN family BMP antagonist)
